Organism: Homo sapiens
Source: CM4AI KOLF21J CRISPRi Gene Perturbation Atlas, Harmonizome

Up-regulated genes (232):
WNT10B, MFAP4, ENPP7, KLHL34, CNGB3, SBSN, BLNK, IL12A, CD6, MROH2A, SAC3D1, KCNRG, PLOD3, FAM43A, GFAP, TTR, PLCXD3, SPHKAP, C1QTNF8, CCNI2, PCDHB15, BANF2, PATL2, FOSB, GFRAL,
TACSTD2, HTR6, UTS2, PLET1, CXCR4, GPR85, CIMIP3, FCRL1, SEPTIN12, GAGE2A, CX3CL1, HBA1, MARVELD2, RNF227, DGKG, IGFL4, PMP2, SULT6B1, CLDN2, PODN, CFAP141, OXT, GALNTL5, ANPEP, KCNS3,
TBC1D26, CARD18, EFCAB12, SGPP2, RIN1, CEMP1, ZNF445, FLT3LG, TRADD, ADORA3, SYNE4, CAMKK1, MT4, TRIM73, ELOVL3, TMEM191C, NUTM2A, ACVR1, GBX2, NLRP5, TDRD9, PRSS57, RIBC2, POU3F3, BTLA,
PHLDB1, PGC, WNT16, PTGER3, ZFP57, GPAT3, DOK7, LRRC10B, SNAI2, BNC1, PRRG3, PRR4, CALCA, CCDC92, TTF1, SOWAHB, PSME4, ARHGAP15, PRORP, HRG, DMBX1, C8orf48, GLOD5, CCDC42, GAD2,
TCEAL9, GOLGA6C, TMEM139, ABI3BP, CEP112, MPPE1, UCN, ARMC12, SEMA5A, RNASE9, OR9H1, C11orf96, DCDC2B, GJA4, GDF9, WDR54, TPH1, SPINK9, IL33, FOXF1, OR10G3, CRELD2, GBA3, SGCA, CHST11,
FCAR, PEBP4, PTGER2, MYPOP, SLC5A1, PERM1, OR2A14, EPCIP, P2RX1, NEIL1, RALGDS, TMEM204, PAFAH1B1, IFITM10, AP4M1, PRDM7, DNASE1, ERVW-1, SMIM17, RPS6KC1, PRR15L, RAD51AP2, TBC1D28, UFSP2, TAFA5,
HTD2, CLIC2, PHF24, LDHAL6A, HBB, PDK4, MS4A5, S100G, HOMER1, KCNC2, GDF6, HNRNPAB, DBH, CYP24A1, TMEM221, SPINK4, HEATR6, CACNG2, SCG2, GHRHR, GSPT1, TNFSF10, LRTM2, CD160, ABCG1,
TGS1, RNASEL, ST6GALNAC1, GATA6, FGFBP1, MCHR2, HAMP, LMNTD1, FATE1, SAG, GNPDA1, TMIE, ZNF641, FHOD3, RTP3, SCNN1B, MBLAC1, CNGB1, CLCF1, KLF4, PBOV1, UNC45B, SMIM47, HCN4, SMPD3,
CEBPA, SLC25A46, TBC1D3L, CYGB, GPX2, PTPRC, C10orf105, ZNF432, GALP, HMGB4, UPB1, KNG1, FUT6, SPDYE8, PAX8, DHDDS, TBX15, DMD, CD1C, APOL1, ENPP6, TEX101, SMIM7, PSORS1C2, NOL7,
TUBA8, GJC2, GOLGA6L10, PTPRQ, RAB44, ADAMTSL2, VN1R1

Silenced gene: H4C15
